# BFSP2

Organism: Homo sapiens
Source: Enrichr library LINCS L1000 CRISPR KO Consensus Sigs
Set type: genes differentially expressed after knockdown, knockout, mutation or overexpression of the named gene
Resource: https://maayanlab.cloud/sigcom-lincs/#/Download

Up-regulated or higher (242):
ABLIM1, ACKR3, ACOT13, ADAM12, ADAMDEC1, ADAMTS1, ADAMTS5, ADD3, ADH1B, ADIRF, ADM, AFTPH, AGTR1, AK4, AKAP12, AKAP9, AKR1C3, ALB, ALDH5A1, ALDH6A1, ALDOB, ANXA1, AOC1, ASAP2, ASS1,
ATF3, ATP6V1C1, AUTS2, BACH2, BAMBI, BCL11A, BCL2A1, BDH2, BEX3, BHLHE41, BIK, BTG3, CA12, CA4, CAPN3, CAST, CCL20, CD59, CDH1, CDH3, CDK14, CDKN1A, CEACAM1, CFDP1, CHEK2,
CHMP2A, CLDN7, CLDN8, CLIC2, CNN3, COG7, CRABP1, CSRP2, CXCL12, DAXX, DEPP1, DNAJC2, DOK5, DRC9, DST, EDN3, EFHD1, ELF5, EMX2, ENPP2, EPCAM, FCGBP, FGF1, FIS1, FMO1,
FOS, FXR1, FXYD3, GABRP, GATAD1, GBP2, GCC2, GCH1, GNG11, GOLGA8A, GPNMB, GPR137B, GPRC5A, GPRC5B, GRAMD2B, GRB7, GRIA2, GSDMB, HERC6, HILPDA, HNMT, HSD11B2, HSPA1A, HSPA2, HSPA4,
HSPB1, HSPH1, HTR2B, IFI16, IFI27, IFI44L, IFI6, IFIH1, IFIT1, IFIT3, IGF2BP3, IKBKE, IL6R, INA, INPP4B, IRF6, ISG15, ISG20, ITPKB, KCNJ16, KLF4, KLF9, KLHL24, KRT14, KRT15,
LDB2, LETMD1, LRRC17, LYN, MAB21L1, MAB21L2, MAFF, MAGEA3, MAGEA6, MAGI2, MEIS1, MFAP5, MME, MMP19, MRPL40, MT1E, MT1F, MT1G, MT1X, MVP, MX2, MXI1, NEBL, NEDD9, NFIL3,
NMRK1, NT5E, NTRK2, OFD1, OGN, OPTN, OXTR, PADI2, PAPSS2, PCK1, PCLO, PCOLCE2, PEG10, PEG3, PGAP3, PHLDA2, PIK3CA, PIK3IP1, PLA2G4A, PLCB4, PLPP3, PRAME, PRSS12, PTGER4, PTHLH,
PTX3, QRSL1, RAB29, RAI14, RALA, RCN1, RELB, RGCC, RGS13, RHOC, RIPK2, RIPOR2, RND3, ROBO1, ROPN1B, RRAS, RSAD2, SAT1, SCD5, SCGB1D2, SCGB2A1, SCGB2A2, SCN3A, SCPEP1, SEMA6A,
SERPINA1, SFRP1, SGK1, SLC12A1, SLC16A1, SLC17A5, SLC26A3, SNAI2, SP100, SPRED2, SSBP2, STOM, SULT1C2, SWAP70, SYT1, TARBP1, TBX2, TCEAL9, TFF1, TFPI, TMEM140, TNFRSF11B, TNFSF10, TOX, TP53I3,
TPST2, TRAF3IP2, TRAF5, TRIM22, TSC22D1, TSPAN1, TUBB2A, UCHL1, UGP2, VEGFC, WEE1, YPEL5, ZDHHC6, ZFP36L2, ZNF277, ZNF395, ZNHIT1

Down-regulated or lower (244):
CYC1, DSG1, FBXW2, SLPI, FERMT1, CALML3, APOD, FADS2, CTBP1, IL10RA, LCN2, ATP2A3, S100A8, HNRNPA0, EMP2, TBC1D9B, CCR2, ZFP36L1, HLA-DPB1, PLBD1, S100A12, GLB1L2, KIF14, CKM, MYBL2,
FLG, ALDOA, IMPA2, GSTA4, ACTC1, CALCA, GNG10, SYNM, CSF3R, CALCB, PGC, AGR2, ARRB2, HNRNPA2B1, HNRNPR, CDA, SORBS3, BCLAF1, LST1, MAZ, TMEM123, TPSAB1, RAB20, SRPRA, ADO,
PTGER3, SLC38A1, TYROBP, FAM120A, AOPEP, DES, TK1, ISOC1, TECR, LYZ, KLK12, POLE3, ASGR2, TGFB1, KLK11, VWA1, LY6D, HERPUD1, TACC3, KRT2, PTP4A3, KDM5D, EIF4G1, KRT10, LGR4,
BMI1, SNRPB, FLNA, PTPRE, KAZN, IRAK1, DHCR24, DHDDS, HS3ST1, SLC75A1, YME1L1, SEC61B, TXNDC9, CRISPLD2, EFHD2, CIT, PTPN13, ALDH2, HNRNPD, CRTC3, ADGRG2, RFC2, RARRES2, TGFBI, RNF130,
ABHD2, DVL1, BGN, RHOA, SRP9, MTA1, CAMKK2, TGFB3, PRKCB, ZBTB18, TBXAS1, NSMF, ABCC3, S100P, LMNB1, POLE, KIF5B, ATP2A2, RAB25, IPO9, ITGB2, LMNB2, COX17, SC5D, TLE2,
MNDA, SERPINF1, WTAP, WNT5B, TESC, LSM5, NELL2, MFAP4, GSTT1, CFD, FGL2, ELN, RXRA, CDCA4, FCER1G, PLCB3, NMU, HLA-DQB2, CILP, KRT1, ANXA3, MS4A6A, CTSZ, HNRNPM, PLCXD1,
ID2, BMP4, PDE4D, GNA11, CLOCK, SFTPB, CDCA3, SORL1, PLEKHM1, INPP5A, ELANE, HS2ST1, RPL39L, CD302, ERBB3, AR, COQ2, TMEM165, CEACAM6, SULT2B1, CKAP2, C4BPA, STXBP2, CACNA2D2, DHCR7,
SF1, FRZB, COL6A2, HLA-DPA1, CD99, SLIT2, PLN, PRDX2, SFTPC, SFTPD, DPT, RCOR1, EIF1AY, DDX3Y, ERC1, POLE2, CHAC1, RAD23B, GPSM2, CCND2, KCND3, GRB14, MCM2, PRC1, PDLIM3,
PCP4, DEGS1, RPS4Y1, KIF18B, G0S2, SLC47A1, PTBP1, TPSB2, MMP2, LTF, GPX3, NR2F1, COX8A, HOPX, RBP1, NINJ2, FEN1, WWC3, REEP1, CRIP2, HBB, CNPY3, FASN, P2RX1, LGALS1,
HOMER2, NUP188, SHB, GRK2, NPTX1, FCER1A, CLGN, PER3, PSPH, NXN, CDC7, HSD11B1, CTNNBIP1, NSD2, HLA-DQB1, SUB1, SFPQ, STUB1, POLR2L
